Gene list: EX229_NCI-H1792
Species: Homo sapiens
Database: Harmonizome dataset Tahoe Therapeutics Tahoe 100M Perturbation Atlas
Description: EX229 perturbation in NCI-H1792 cell line (Tahoe Therapeutics)
Set type: drug perturbation
Association: gene-drug perturbation associations by differential expression of gene following drug perturbation
Measurement: gene expression by RNA-seq

Increased expression (100):
HSP90B1 GAPDH AKAP12 SOD2 CXCL8 PCBP2 ENO1 NAV2 GOLGA4 ABTB2 HSP90AB1 EEF2 P4HB ABL2 CANX BIRC3 PLOD2 P4HA1 LDHA FAM107B PDIA3 HDAC9 APLP2 SMAD3 ANGPTL4
HIVEP2 ITPR1 PPP1R15A PABPC1 ANXA2 HNRNPA1 FAM13A ALCAM CALU BHLHE40 HSPA5 OS9 B2M EIF1 NPM1 EEF1A1 ERO1A ADM MAP1B LOXL2 HDLBP PHLDA1 JUN MYC CA12
ZSWIM6 GPATCH2L RUNX1 NAP1L1 FLNB TNFAIP3 TRIO RPL23 PDGFA GLS2 LMAN1 KCNMA1 DDIT4 ITGA2 HSP90AA1 ANXA1 NFKBIA SFTPA2 MYH9 BNIP3 CD44 RPS8 BACE2 LAMC1 PFKFB3
TENT5A DYNC1H1 TFPI2 RAB7A RPL17-C18orf32 SEPTIN9 FHIP1A FOS TNIP1 RBMS3 VIM TNNC1 NFKB1 HUWE1 ARRDC3 NGLY1 PPFIBP1 NEDD4L RPS12 ADAMTS14 ASPH PTPN14 SPAG9 ZC3H11A PDIA6

Decreased expression (100):
PDE4D, GLCCI1, CAMK1D, CDH13, CD55, SDK1, TMSB10, HMGA2, PTPN12, DPYD, FN1, NRG1, PSD3, NRP1, AKAP13, TIMP1, EDIL3, PITPNC1, CSGALNACT1, ANTXR2, AGAP1, RASSF8, CLMP, NTN4, RICTOR,
NHS, EFNA5, SIPA1L1, ZBTB20, VRK2, APBB2, TFPI, MAML3, SEMA3A, BCAS3, TMTC1, PARD3, MECOM, SRGAP1, ETV6, NUMB, ZMYND8, ADAMTS6, OSMR, BMPR2, PID1, SOS2, JMJD1C, SERPINE2, CCDC91,
ANXA10, DIAPH2, TRPS1, MTSS1, LTBP1, NPC1, PTGIS, MEF2A, MAGI2, WSB1, RALA, RBM39, POTEF, STC1, BMERB1, ZNF804A, FNDC3B, DNER, ARHGAP5, TJP1, KLHL24, GNB1, PRR16, PRRX1, RUNX2,
CDK14, ELF2, MKLN1, FNBP1, DNAJC1, CUX1, PLCB1, RAD51B, KCTD16, TMEM165, ANTXR1, MAP3K5, RAB27B, ABCA6, NLK, AOPEP, ANK3, TBL1X, SNX9, SETD5, IMMP2L, RBMS1, HBP1, R3HDM2, IGF1R
